Organism: Homo sapiens
Source: Harmonizome dataset LINCS L1000 CMAP CRISPR Knockout Consensus Signatures
Set type: gene perturbation
Association: gene-gene associations by differential expression of gene A following perturbation of gene B
Measurement: gene expression by L1000 assay

Increased expression (249):
GAPDH, S100A8, S100A7, KRT6A, SPRR1B, S100A9, KRT5, ANO10, CD9, PI3, FABP7, CHEK2, CA2, PUF60, DNMT3A, CD59, SIRT3, KRT13, CSTA, PGD, SPINK5, KRT15, LY6D, MMP12, S100A2,
KRT6B, AKR1B10, CHI3L1, HBB, CHI3L2, SYNGR3, CLCA4, SLC26A3, PRAME, CARMIL1, VSNL1, BTG3, PKP1, TMEM45A, SERPINB3, USP7, LGALS13, KRT16, SLC16A1, ENO1, MPO, SERPINA3, NUSAP1, CD40, RBM34,
MAGEA3, LTF, MAL, LTA4H, SPRR1A, KRT1, DEPP1, PLBD1, SLC22A4, FOXG1, CXCL9, MAGEA4, RPP40, CD200, KRT14, PSMC3, GDI2, ANXA1, CYC1, S100A10, FN1, MYBPC1, YME1L1, POU4F1, MREG,
PDE4B, CLCA2, RHCG, RPS5, CNN3, SPRR3, CIAO3, PTPRZ1, KYNU, FABP5, IL32, EREG, NEBL, GAL, HACD1, C11orf58, TM4SF1, TP63, SERPINB5, SELENOT, CALML5, COMMD10, ADM, CCT4, GGH,
TNC, PMP2, NRN1, ORM1, CXCL10, CALML3, COMMD3, UGT2B17, SLC4A1, CEACAM7, MALL, TALDO1, ATG5, CSGALNACT1, UGT2B28, ANXA2P2, KRT17, FABP1, MYO1C, MRPL19, DAZAP2, ATP5F1C, ITGA6, PSMA1, SCEL,
PEA15, CYB5A, SELL, F2RL1, ACOT7, ZNF750, SLC2A1, RALB, SELENOW, SLC2A5, PEX2, STEAP1, SNRPB, PADI2, VAMP5, SERPINB4, FABP6, AQP3, PSMD10, TAL1, PON3, SOX11, BANF1, TSPAN7, ABLIM1,
TUBA4A, SULT1B1, LYPD3, ETHE1, SET, ARPP19, ZIC1, ANXA2, PARK7, BMAL2, CST6, IKBKE, HSD11B1, ACTA1, UGP2, RGS20, EGLN3, CDO1, DRG1, GLUL, SPTSSA, IVL, TCEA1, EIF3K, PLP1,
ZNF22, PRTN3, RTCB, TPD52L1, HBD, PRKRA, BCAT1, SERP1, NTS, HMGB1, RPL29, TSPAN6, PTH2R, ACP6, GPA33, PSMB3, CDC123, SPRR2B, TPI1, CRCT1, TNNC1, RGCC, VBP1, CSTB, SOD2,
THBD, CHIT1, GPR87, MRPL39, GPC4, HAL, MS4A1, HMBS, RBKS, IFITM1, CLCA1, ASCC1, PNO1, AP1S2, FABP4, BAALC, ORC3, TUBB2A, CEACAM1, ELANE, C8orf33, CCND2, ODC1, POSTN, NFKBIE,
EAPP, ATF3, CST7, RPN2, HPGD, CXCL13, RAN, IL1RN, MCTP1, MAPRE1, HMGCS2, KRT20, GPM6B, CLIC4, DAD1, UGT2A3, UQCRC2, CNOT8, UQCRFS1, CLEC5A, CDH13, CCNA2, IFNGR1, CYB5R4

Decreased expression (249):
TM9SF3 GOLGA8H SPON2 MX1 AKR7A2 SFRP4 EFNB2 GOLGA8A CHN2 LAMP5 AKAP12 CTBP2 LAMB1 DEGS1 ADCY9 IFIT1 PDGFC HOXC6 AEBP1 IL1R1 PDGFRA ENC1 RNASE1 CDH11 LPCAT1
JMJD6 SYNE1 WASL NID2 IRS2 CCN2 NR2F1 PLAAT3 MLPH AZGP1 PLAT SLIT2 AMDHD2 SIDT2 RAMP1 RHOBTB3 SERPINA5 MGLL F13A1 DPP4 SPINK1 ANPEP MSLN AKR7A3 ADGRF5
ARHGAP29 GATA6 PLXNB2 MX2 BST2 AMIGO2 ACSL1 DDAH1 EDNRA DPYSL2 TOB1 IGFBP2 ABCC5 SFRP1 MXRA5 NR2F2 MYRF MEIS2 DNAJC12 COL14A1 IGF1 ZDHHC11 CPVL INSR DAB2
SLC7A8 IFI27 XAF1 SCG5 COL16A1 TRIB2 RSAD2 FRZB CALD1 PEG10 DYNLL1 MGP ESR1 PTPRN2 PLXNC1 AHR NOTCH1 ISG15 RGS5 NELL1 NOTCH2 CLDN3 MBL2 PTGIS SCUBE2
IFI6 GREB1 CLGN ZBTB18 SAFB2 DACT1 UCP2 KAZN PARP8 IFI44 RNF19B IFI44L STUB1 SFXN3 NOTCH2NLA COL6A2 ABHD2 SOBP ZKSCAN1 MFHAS1 PTEN CEL SMURF2 ARHGEF7 TMT1A
AMOTL2 FCGR2A PODXL ANGPTL2 RPRD2 NBPF10 TFF1 CLEC11A TOX3 COL10A1 TSPAN13 PLK2 FBN1 LAMA5 STK10 ANKRD10 CXCL1 RYBP ZCCHC14 PROM1 CFB PALLD BAZ2B LGALS3BP PLXDC1
CPM MAF TRPV2 OSBPL10 ARHGEF12 EFHD2 ADCY7 MOK ARHGEF3 PTGER2 SMS ECM1 KLK11 BRD2 TXLNA RRBP1 SEMA3C TRIM8 ADIRF PDZRN3 SNRNP70 CTSA IRS1 HSPA1A EPCAM
SIGLEC1 SLC20A1 OAS3 NPDC1 WT1 BAZ2A SUSD6 PTGER4 UBE2S ELAC2 GPNMB MMP1 PRKAR1A ACP5 TXNIP BBX MICAL1 EML3 SLC75A1 RNF144A LDLRAD4 TNFRSF10B CASP10 QPRT TGFBR3
CDC42EP3 ACADVL ZDHHC6 TICAM1 MXRA7 RHOBTB1 VPS13C ZNF264 MPRIP SRRT CDKN2A PHF1 SLC39A8 PBX3 SLC44A4 ASRGL1 PNMA1 MAST4 PLXND1 HOXB6 XYLT1 INPPL1 LY6E GALC CTSD
CDV3 RGS4 REC8 MCOLN1 TFPI2 ZBTB20 CDKN1B ZMAT3 NLGN4X FRMD4B RTN2 ZNF160 SERTAD2 CLEC2B REX1BD FCGR2B ATP2B1 WSB1 ZNF91 EHF MID1 PPP3CA GREM1 TGOLN2

Set: UXT
ubiquitously-expressed, prefoldin-like chaperone. The protein encoded by this gene functions as a cofactor that modulates androgen receptor-dependent transcription, and also plays a critical role in tumor necrosis factor-induced apoptosis. Expression of this gene may play a role in tumorigenesis. Alternatively spliced transcript variants encoding multiple isoforms have been observed for this gene. [provided by RefSeq, Nov 2011] (NCBI Entrez Gene Database, 8409)
Link: https://ncbi.nlm.nih.gov/gene/8409
